BRD-K64890080_BI-2536_HME1_3_h_3.33_um
Homo sapiens, Harmonizome dataset LINCS L1000 CMAP Signatures of Differentially Expressed Genes for Small Molecules

Set type: small molecule perturbation
Association: gene-small molecule associations by differential expression of gene following small molecule perturbation
Measurement: gene expression by L1000 assay

Increased expression (101):
SLPI, MYO6, INSIG1, HERPUD1, HSPA6, NR4A1, LAMP5, GJA1, TUBA1A, H2AC8, NR4A2, PTCH1, FILIP1L, KLHL21, EGR1, IFRD1, PPP1R15A, DUSP6, H2BC21, ANXA4, MGP, ATF3, NMU, SERPINI1, TOB1,
H2BC12L, TNFSF10, CD24, CPE, MEIS2, EGR3, 1060P11.3, PRKAR2B, IDH2, CTH, H2BC8, ID1, LAMP2, CTSH, NUPR1, RARRES1, CFB, SOD2, KLF10, CLU, TBX2, H2BC5, SCPEP1, GEM, ICAM1,
CHI3L1, DNAJB1, SRSF7, COL3A1, KLF4, PELI1, PLA2G2A, LEPR, ELOVL5, ROBO1, GADD45B, SOX9, H3C10, ID3, WIF1, PCNA, H1-2, RPS6KA2, H2AC6, SIK1, NFKBIA, FOSB, IFI6, DCN, FOS,
SERPINA3, SLC19A2, ISG15, ID2, CPM, H2BC7, H2BC6, MMP7, AGR2, MSX1, IDS, EFNB2, LGALS3, TSPAN7, SCD, PAPSS2, IER5, SCNN1A, SAT1, CEMIP2, KIF2C, GPX3, ALDH2, JUNB, PMAIP1,
CDKN1A

Decreased expression (44):
BEX1 RRS1 IL1B PLAC8 KRT7 JADE2 CCND2 CAPN2 SPRR1A CCNB1 GOLGA8A TCN1 NIBAN1 ATF1 ANP32B NUP62 KLHL9 CCNF ASPH CDCA4 TFAP2B TFPI2 POU2AF1 KCNJ15 MET
AURKA TIMM9 GLIPR1 SPOCK1 BHLHE41 CDH2 NUP50 TFF1 RAD23B ALCAM MAP3K4 VCAN SUV39H1 HBB SCGB2A2 TF SLC7A1 YWHAE SPP1
